# BRD-A37704979_SB-203580_HT29_24_h_3.33_um

Organism: Homo sapiens
Source: Harmonizome dataset LINCS L1000 CMAP Signatures of Differentially Expressed Genes for Small Molecules
Set type: small molecule perturbation
Association: gene-small molecule associations by differential expression of gene following small molecule perturbation
Measurement: gene expression by L1000 assay

Increased expression (32):
IFNAR1, ALDH1A1, LEPR, INHBB, RPS5, CD36, 1060P11.3, BLNK, HGF, CLC, PLPP3, HBB, IMPA2, CXCL5, DSP, TNFSF10, GPATCH8, MDFIC, MECOM, CCND1, PBX1, KDM5D, SST, GJA1, SCGB2A2,
CAV2, MAPKAPK2, CADPS2, CLDN1, TGFBI, AKR1B10, TWIST1

Decreased expression (39):
- RRAS2 (RAS related 2)
- TRBC1 (T cell receptor beta constant 1)
- TUBA1A (tubulin alpha 1a)
- NTRK2 (neurotrophic receptor tyrosine kinase 2)
- OXTR (oxytocin receptor)
- MXI1 (MAX interactor 1, dimerization protein)
- PRUNE2 (prune homolog 2 with BCH domain)
- PIGB (phosphatidylinositol glycan anchor biosynthesis class B)
- TMEM158 (transmembrane protein 158)
- LDHB (lactate dehydrogenase B)
- PHLDA1 (pleckstrin homology like domain family A member 1)
- INHBA (inhibin subunit beta A)
- ENC1 (ectodermal-neural cortex 1)
- AQP3 (aquaporin 3 (Gill blood group))
- POSTN (periostin)
- F3 (coagulation factor III, tissue factor)
- MGP (matrix Gla protein)
- EXOSC4 (exosome component 4)
- LAPTM4B (lysosomal protein transmembrane 4 beta)
- CLDN3 (claudin 3)
- CHIC2 (cysteine rich hydrophobic domain 2)
- CPM (carboxypeptidase M)
- JCHAIN (joining chain of multimeric IgA and IgM)
- MYLK (myosin light chain kinase)
- NGRN (neugrin, neurite outgrowth associated)
- FEZ1 (fasciculation and elongation protein zeta 1)
- PRSS3 (serine protease 3)
- CEACAM6 (CEA cell adhesion molecule 6)
- CDC42EP3 (CDC42 effector protein 3)
- KRT14 (keratin 14)
- MB (myoglobin)
- SLN (sarcolipin)
- PTPRC (protein tyrosine phosphatase receptor type C)
- ZMAT3 (zinc finger matrin-type 3)
- SLC11A2 (solute carrier family 11 member 2)
- HEY1 (hes related family bHLH transcription factor with YRPW motif 1)
- HOPX (HOP homeobox)
- LMO3 (LIM domain only 3)
- SCGB1A1 (secretoglobin family 1A member 1)
